# PHA-767491

Organism: Homo sapiens
Source: Enrichr library LINCS L1000 Chem Pert Consensus Sigs
Set type: genes differentially expressed after treatment with a drug or compound
Resource: https://maayanlab.cloud/sigcom-lincs/#/Download

Up-regulated or higher (244):
A2M, ABCE1, ABCF2, ACAA1, ACKR3, ACP5, ACSL3, ACTN1, ADO, AFG2B, AFG3L2, AGT, AHCY, AK4, AKAP8, AKR7A3, ANOS1, AOC1, AREG, ARPP19, ATP6V0E2, B4GALT5, BIRC5, BMP2, BOP1,
BZW1, C1QBP, CA2, CAD, CALD1, CCDC6, CCDC86, CCL20, CCNB1IP1, CCND2, CCNE1, CCT8, CD320, CD74, CDH1, CHD7, CHERP, CKB, CNDP2, COL11A1, COL9A2, CPE, CUX2, CX3CL1, CXADR,
CXCL10, CXCL11, CXCL13, CYCS, DACH1, DDX21, DKC1, DLD, DNTTIP2, DPAGT1, DPH2, DUS1L, EBNA1BP2, EDNRA, EGFL6, EIF2S3, EIF3J, EIF4G1, EIF5A, EPCAM, ESF1, ESRP1, F3, FAM107A, FAM216A,
FASN, FASTKD1, FASTKD4, FJX1, FKBP10, FKBP5, FLNA, FOSL1, FZD5, GAL, GALNT3, GBP1, GGT1, GNL3, GPC3, GPI, GPM6B, GREB1, GTF2H4, GTPBP4, GUCY1A1, HACD3, HGD, HIRA, HK2,
HMGCS2, HSPA6, HSPD1, HSPE1, HSPH1, HYOU1, IDO1, IFRD2, IL1RN, IL32, IRAK1, ITPR1, KANK1, KLK2, KRT17, LRP2, LRPPRC, MAPKAPK5, MCCC2, MECOM, MLF1, MMP12, MRPL3, MRPS12, MRPS30,
MRTO4, MSLN, MSMB, MTPAP, MYC, MYLK, MYO5C, MYRF, NAA15, NCLN, NDC1, NEBL, NME1, NOLC1, NOP16, NOP56, NPDC1, NPM3, NSMF, NUP62, ODC1, OGN, ORC5, PAICS, PAK1,
PAK1IP1, PALLD, PAN2, PDCD11, PDIA3, PDSS1, PEBP1, PEG3, PER2, PFAS, PGC, PITPNC1, PLTP, PNMA1, PNO1, PODXL, POLR2H, POLR2I, PPRC1, PRMT1, PRPF4, PRR7, PSTPIP2, PTGER4, PUS1,
PUS7, PWP2, PYCR1, QDPR, RAB5IF, RBP1, RCN2, REG1A, RFC5, RGS5, RRP12, RRP1B, RRS1, RXYLT1, SCG5, SCRIB, SDF2L1, SEH1L, SERPINA1, SERPINI1, SH3YL1, SLC16A1, SLC19A1, SLC1A3, SLC25A32,
SLC39A6, SLC39A8, SLC7A6, SMCO4, SORD, SOX9, SPARCL1, SPATS2L, SPINT2, SPON1, SRM, SST, STEAP1, STK26, TAP1, TFF1, TFRC, TIMM13, TM4SF1, TMEM176B, TMEM97, TMX2, TPD52, TPD52L2, TRIAP1,
TRIP13, TRMT1, TSPAN1, TSPAN8, TSR1, TWNK, URB1, UTP14A, VDAC1, WDR12, WDR3, WDR43, WDR45B, WT1, WWC1, YME1L1, YRDC, ZBED2, ZYX

Down-regulated or lower (243):
ABCA1, ABCA8, ABCC3, ADGRG6, ADH1B, ADI1, AGA, AKAP7, ALDH2, ALX1, AMIGO2, ANXA1, APOD, ARG1, ARMCX1, ASB8, ATF5, ATP2A3, ATP8B1, AVPI1, BNIP3L, BTG1, C2CD5, C4BPA, CALCOCO1,
CALHM2, CALML5, CAVIN3, CD14, CD3E, CD55, CD99, CDC25B, CDH19, CDK19, CDKN2C, CDSN, CEACAM5, CEACAM6, CIT, CITED2, CLC, CNPY3, COL5A2, COMMD3, CPA3, CPM, CREBL2, CSF2RB, CST6,
CTDSP2, CXCL12, CYB5R2, DAAM1, DAB2, DCAF6, DCN, DCT, DCTN3, DEPP1, DEPTOR, DKK1, DLC1, DLK1, DMD, DPYD, DPYSL2, DSC1, DUSP5, EGR3, ELOB, ELOVL4, EMP2, EPS8, ERBB2,
F13A1, FAXDC2, FBLN2, FCGBP, FLG, FMO5, FOXO4, FSTL1, GLRX, GNG12, GPNMB, GPX4, GSTA4, GYPC, HAL, HBB, HBD, HBP1, HERPUD1, HOXB2, HOXB7, HOXC6, HPGD, HSD3B2, HSPA2,
IFI16, IFI44L, IFI6, IFIT1, IFIT3, IGFBP5, IGFBP6, IKBKE, IL1R1, INTS3, IRF9, ISG15, ITGBL1, JCHAIN, JUND, KAT2B, KCNS3, KCTD9, KDM3A, KDM5D, KIF20A, KLF2, KRT1, KRT10, KRT2,
LAMA2, LBH, LCE2B, LCN2, LGALS3, LXN, LY96, LYVE1, MAGED1, MAP1LC3B, MGST3, MPG, MPZ, MSRB1, MX1, MXRA8, MYO9A, MZB1, NAGK, NDRG4, NEDD4, NEK7, NNMT, NOTCH2NLA, NPTX2,
NR1D2, NRIP3, NRN1, NUSAP1, OAS1, ORAI3, PADI2, PALMD, PAM, PDGFD, PINK1, PKIA, PLCD1, PLCXD1, PLIN2, PLP1, PLSCR4, PMF1, PNRC1, POLD4, POLE2, PPM1A, PPP2R3A, PRG2, PRODH,
PSG5, PSORS1C2, PTCH1, QPCT, RAB15, RAB32, RBPMS, RGS13, RHBDF1, RHOBTB3, RNASE1, RPRD2, RPS27L, S100A10, S100A12, S100A7, S100A8, S100A9, SASH1, SCCPDH, SCD5, SCGB1D2, SCGB2A2, SERPINB9, SGK1,
SGMS1, SKAP2, SLC25A14, SLC26A2, SLC38A2, SLC47A1, SLIT2, SOX10, SPIB, SPON2, SPSB3, SQSTM1, SRPX, ST3GAL5, STAT6, STMN1, STUB1, SULT2A1, SVEP1, SYNM, TCN1, TFAP2C, TFPI, TGFBI, TGFBR3,
THBS2, TLE4, TMEM255A, TMEM50A, TNFRSF1A, TNFSF10, TPBG, TRAK2, TUBA1A, TXNIP, UBB, VAMP1, VAMP8, VAT1, WDTC1, YPEL5, ZFAND6, ZNF586
